# SCAMP5

Organism: Homo sapiens
Source: Harmonizome dataset LINCS L1000 CMAP CRISPR Knockout Consensus Signatures
Set type: gene perturbation
Association: gene-gene associations by differential expression of gene A following perturbation of gene B
Measurement: gene expression by L1000 assay

secretory carrier membrane protein 5.  (NCBI Entrez Gene Database, 192683)

Increased expression (250):
TNFSF10, CXCL8, HSPA1A, RBM34, PTK2, GPRC5A, G0S2, BST2, KRT7, ATF3, TCN1, ANXA3, IFI27, PPARG, TPBG, PUF60, MX1, IFIT3, DHRS2, CA2, ASS1, SLPI, LGALS3BP, TNFRSF10B, ZYX,
HMOX1, PLAAT3, H2AC6, CDKN1A, SERPINH1, PFKFB3, NLRP2, RHOF, DDX21, LY6E, TIMM22, HSPA6, IFI6, PROM1, CRYAB, TRIM22, HSPA8, GAB2, KLK10, EIF2S3, H2BC5, SLC31A2, ISG15, PHLDA1, DDIT3,
WWC1, IRF7, SOBP, ELF1, DEFB1, EIF5A, CRIP1, OAS1, UCP2, RIPK2, KLF6, LRRFIP1, VCL, EIF5, DNAJB2, FOXO1, ACAA1, PLIN2, PLAUR, FOLR1, MIR22HG, IFIT1, LAMC2, CASP2, HEATR1,
TNFAIP2, ISG20, KCNJ15, ADD3, HSPH1, DENND5A, SAT1, ZMAT3, IFI44L, RCAN1, PCSK5, SERPINB1, PMAIP1, IRS2, GBP2, ARFGEF1, HSPA5, XAF1, PDZD2, BPGM, MAP1LC3B, TRIP6, RASSF2, TACSTD2, S100P,
RAB11FIP1, MAP4K4, GABARAPL1, FHL2, MYRF, ARAP2, HSP90B1, TOMM20, PLLP, GRAMD2B, CDC42SE1, GAS1, DNAJA1, MT1H, TRIM38, PRPF4, GRN, LRP4, FOSB, IRF1, MT2A, MVP, P4HA2, ABHD4, BMP2,
ARMCX3, PPIF, ERP44, HSPB8, EGR1, FABP5, TPM4, CYBA, SLC16A5, HSPD1, KRT17, ARPC5L, HNRNPA1, CDKN1C, RBMS1, OASL, SMAD3, SLC22A5, MYO1C, TRAM1, DNAJB9, PHLDA3, CST1, PXDN, OAS3,
CDA, JMJD6, CYP4B1, KRT8, SCRIB, COQ10B, ANXA1, ZBTB43, MX2, BIN1, SLC18A1, EIF5B, AKAP12, LY75, ARHGEF12, ARPC1B, OSBPL9, RNF128, CLDN10, SSR3, NOLC1, CD81, ITIH5, UPK1B, IL1RN,
FOSL2, DENND3, BCL3, PPP1R15A, MXI1, KDM5A, GSTP1, ZNF160, ASAP1, VAMP8, HOMER1, TAOK3, ACKR3, GOLGB1, ADGRG2, SP110, MORC4, TUFT1, SLC39A4, MT1X, NBN, AK4, LIMA1, TAP1, ATP6V1H,
STC2, ADM, RTCA, RAB8B, TMBIM1, FXYD2, CRK, ZNF721, ASPA, BTG2, STAT1, TMBIM6, EPPK1, PPIG, WAC, MKNK2, TIGAR, SRPX2, NCALD, ANKRD11, UBE2B, HAUS2, EIF6, PSAP, COBL,
DST, TNFSF9, QPRT, IL6ST, MCM2, HSP90AA1, AVPI1, ERAP2, BIRC3, HBEGF, AIM2, ANO1, GSDME, EEIG1, MEF2A, U2SURP, SEPTIN8, KDM2A, TARS1, THBD, JPT1, NFKBIA, MAGED2, PTHLH, GLDC

Decreased expression (249):
GAPDH, MAP7, USP7, GLOD4, PCP4, CLCA1, TMEM158, JCHAIN, ADAMDEC1, IL13RA2, UGT2B17, FRZB, POLG2, A2M, GSTT1, PDLIM3, NMU, TMEM14B, TDO2, RTN1, CCL19, QPCT, LUM, CDC42EP3, TPSAB1,
KCNN2, OLFM4, ALDH3A2, DPYD, DEFA5, RNASE6, GCG, BEX1, ALDH1A1, PCSK1, MAD2L1, GNG11, CD36, SLC27A5, CALD1, ITGA4, REG3A, DPM3, CPA3, CTNND1, NELL2, ACTL6A, EIF1AY, CCNA2, SERPINF1,
FABP1, AGR2, SRSF1, DCK, ATP8A1, TMEM176B, TFF3, BCHE, SDHAF3, POLD2, PERP, HMGN4, NR2F1, RPS5, KDM5D, VDAC3, AKR7A2, ADGRF5, MMP9, CPB1, REG1B, SI, MAP3K5, CD1E, MYO1D,
CEP15, INSM1, PRG2, PID1, RBX1, PLA2G7, ATP5ME, EDEM3, NDUFA5, OIP5, MUC2, LGALS4, CHKB, PDGFRA, CLEC2B, HEBP2, TOX3, CCL21, LGR5, EIF2AK2, S100A8, NUDT1, PLN, DEFA6, COL3A1,
S100A14, DPYSL3, MREG, PSRC1, SNX7, CYP51A1, PPA2, POLE2, DLGAP5, RUFY3, DPY19L2P2, TSEN2, ANG, EXPH5, GPM6A, SRP9, HMG20B, PPP1R3C, SH3BGRL, CD200, TMEM38B, NDUFB6, EML3, SPRY1, VPS72,
ITGB3BP, HDAC9, ACKR1, TXNIP, ATP11B, POLR2L, GNAS, PPP2R5C, EPHX2, SKP2, APOC2, DES, RELN, PMP22, CXCL12, RPL10A, MOCS2, CTSK, CHST2, AQP1, ENO2, LSM5, PCK1, RPL29, AKAP7,
VKORC1, RPS4Y1, MANSC1, SDC2, LSS, PHACTR2, FGFR3, UQCRC1, SERPIND1, RAPSN, RNASE1, COL6A3, GIMAP6, PRDX4, RNF43, APOC1, CHI3L1, UGT2B15, MMRN1, CTNNA2, ZNF22, SOCS5, ANKS1B, ESR1, P4HTM,
ADH1C, GGH, C1QA, ZDHHC4, NUDT6, MTCH2, NSL1, GSAP, RMND5B, TSPAN7, SPC25, IL7, CD7, TMEM176A, HPCAL1, G3BP2, GARS1, SUV39H1, IPO9, APPL1, IMPA2, FAM117A, CCDC85B, COL6A2, DSP,
SRD5A1, TSPAN12, OGFOD3, GAL, NPM3, HPGDS, BTBD2, RCAN2, UGT2B4, TBCD, SPINK4, NDUFA3, FST, KCNMB1, DLEU1, ID1, PDZRN3, DHX40, U2AF2, SGMS1, KRT15, LBR, SLC2A4RG, CD8A, SCGN,
TRAPPC2L, MYH11, ACOX2, DNASE1L3, DUT, PITPNC1, CD320, TARDBP, FASN, COPS4, MAOA, RPA3, PCYT2, LGALS2, FBXL7, PNKP, AKR1B1, PRELID3B, SQLE, RARRES2, NDC80, RRM2, F12, LRRC31

Link: https://ncbi.nlm.nih.gov/gene/192683
